Organism: Homo sapiens
Source: Enrichr library LINCS L1000 Chem Pert
Set type: genes differentially expressed after treatment with a drug or compound
Resource: https://clue.io/

Up-regulated or higher (120):
MAP1B, FNTA, SFN, NEFL, SLC35F2, BTG1, DPH2, XIST, PDGFA, TSC22D2, PSMD9, ABCC3, GADD45B, TNFRSF12A, HOPX, RAB4A, MSLN, CYP1A1, NQO1, POLD4, APOD, RUFY3, SLC31A2, TUT7, GEM,
TUBB2A, POPDC3, TENT5A, PTHLH, UTP14A, MUC5AC, FOSL1, VEGFA, TAF2, TRIM16, BTBD1, MCL1, BCL10, LDHB, RIOK3, TIPARP, GADD45A, F3, ALDH1A3, LRP10, COMP, AKR1C1, DUSP6, EGFR, IRS2,
ABHD4, CTSL, MBNL1, CHSY1, PHLDA1, N4BP2L2, RIT1, SOX9, SERTAD2, MIR22HG, RPL37A, AEN, LIF, AKR1B10, FOXO3, MAFG, NUP58, ELOVL5, GPRC5A, ALDH3A1, STX1A, DST, UBR4, TXNRD1, IFRD1,
SERPINE1, KLF7, MED13, IER5, TMEM87A, ATF1, ISG20, DNTTIP2, MAFF, UCHL1, EGR1, TIMM22, KLF10, HES1, ADM, MGLL, PTBP2, GCLC, CCN1, LHFPL2, KLHL21, CHIC2, TRPS1, SNAI2, INPP1,
SMAD3, TNPO1, WDR43, GCLM, AREG, RNMT, SWAP70, KYNU, DNMBP, ZFAND6, ABCC1, HMOX1, EPS8, TM4SF1, RGCC, DDX21, EMP1, VPS37B, GABRP, CYP1B1

Down-regulated or lower (176):
ABAT, ABCC6, ADD3, ADI1, ADIRF, AGT, ALB, ALDOC, ALOX5, ALOX5AP, AMBP, APOH, ARG2, ASNS, ATP6V0E2, B3GNT1, BLNK, BTN3A1, BTN3A3, C14orf132, C2, C3, C5, CALB1, CAMK2N1,
CARHSP1, CBS, CCL20, CCN3, CEBPA, CELSR2, CETN2, CFB, CFI, CHEK2, COBLL1, COL1A2, COL3A1, CPVL, CSRP1, CYB5A, DAG1, DAPK1, DDX3Y, DEFB1, DEPTOR, DHCR24, DHCR7, DHRS2, DMD,
DNAJA1, DPYSL2, DUSP9, EIF4EBP1, ELP1, ERBB3, FABP1, FARP1, FCGRT, FDFT1, FGA, FGB, FGFR3, FGFR4, FYB1, GALNT12, GLUD1, GPX3, GRN, HLA-DQB1, HMGA2, HMGCS1, HSPA1A, HSPA2, HSPA8,
HSPB1, HSPD1, IDH1, IFI30, IFIT1, IFITM1, IFITM2, IFITM3, IGKC, IGL, IGLL3P, ISYNA1, ITIH2, ITM2C, KAZN, KDELR3, KRT18, LAMB1, LGR5, LIG1, LIPA, LUM, MAGEA3, MAGED1, MAGEH1,
MAN1C1, MCM5, MGAT4A, MPZL2, MS4A6A, MSMO1, MYCBP, NDUFA3, NHERF1, NIPSNAP1, NME4, NR2F1, NREP, NUCB2, OBSL1, OLFML3, PAFAH1B3, PAH, PCP4, PDE4DIP, PDIA4, PEBP1, PGM1, PHGDH, PON2,
PPL, PPP1R3C, PROS1, PRUNE2, PSAT1, PSMB8, PSMB9, PSME1, PSPH, QPRT, RARRES2, RBPMS, RGS1, RHOB, RNASE4, RNASE6, RPS4Y1, SARAF, SCARB1, SCD, SDC2, SELENOP, SEMA3F, SERPINA1, SERPINA6,
SERPINA7, SERPIND1, SKP2, SLC39A14, SNX10, SPP1, STC1, STMN1, SULF1, TACSTD2, TBC1D16, TBC1D9, TECR, THBS2, TM7SF2, TMEM97, TNFSF10, TNNC1, TPM1, TSPAN4, TSPAN6, TTC3, TUBB, TUSC3, VAV3,
VCAM1

Gene set: LJP006 HEPG2 24H-QL-XII-47-3.33
